MAPK9 knockdown 96h HEPG2
Homo sapiens, Enrichr library L1000 Kinase and GPCR Perturbations

Set type: genes differentially expressed after knockdown, knockout, mutation or overexpression of the named gene
Resource: https://clue.io/

Up-regulated or higher (300):
S1PR5 IFT38 VENTXP1 ST3GAL5 ATP1B4 SUGP1 AMELX NAG18 MCF2 MGC13053 RYR1 ZNF480 PPP1R3A DBF4B ST3GAL6 HOXC8 ADGB TP53I11 MFSD6 CEP164 ACIN1 ZSCAN2 OR7E87P TEX12 ZNF214
ST8SIA5 PPFIA3 PDE2A BPESC1 CFAP69 ITSN1 RPA4 SELL CACNA1S L3MBTL1 MAP3K13 PPARA GPR63 LOC100127886 OMP IFNA6 PPY2P PPIAL4A ASMT SHH SLC25A31 FRAT2 ZNF287 CCDC144A LOC647070
TNNI3K TTYH1 ZPBP MS4A6A CTIF DRD3 LOC1720 ZNF81 PIBF1 SLC4A10 EBF2 FLJ21369 FSTL4 PCDH8 TAS2R8 ZNF302 MBTD1 ANGEL1 PRM1 MAPK11 CACNA2D1 PLCH1 PARD6B ZNF146 BRINP2
C19orf73 STRAP CFAP68 GMPR DLD IFNA5 IKZF1 SMARCA1 SERPINB1 FZD9 PTGDS COL19A1 CALD1 WDR73 SLC2A11 MRPL46 PRKCH TNKS TEX41 FUT3 OR2H1 GNB1L TMEM121 XKR8 SLC7A4
AGBL3 ARHGAP28 GCM2 NEUROG1 SIK2 RFPL1 API5 MYCT1 GLRA3 TMA16 IMPDH2 PPEF2 DAB1 PROX1 CYLC1 PRO2012 CHRNB3 ADAM3A KIF26B SETBP1 EXOC5 SLITRK3 TAS2R9 H3C8 PCDHGA11
PBOV1 CEACAM7 ADAM22 ORC4 FAT2 ZNF355P TAF7L LOC441204 MAGIX DOCK6 CADPS FAM13C HEXA-AS1 CERK TXK CRYBA2 TMEM97 IMPG2 GAST NACA2 NPY2R RAP1A PIN4 KRTAP4-7 TSBP1
ZBTB33 KRT19P2 B3GAT1 AFDN GAN LOC100130331 PRMT8 LCOR CLCA3P TRIM46 SLC15A1 IFT70A ZNF471 TRPC3 DPF3 CHRNB4 GDPD5 CZIB SCN11A TXNL4B CUZD1 LGALS9 LGR5 KCNH6 FN3K
RBMXL2 PLA2R1 SPICE1 TBX1 ZKSCAN5 UBQLN2 KLHL12 LRRN2 BTN2A1 ACTR5 ZNF780B NXPH4 GJA9 TRAPPC2L HCRTR1 VPS53 APOOL TCFL5 HMHB1 PCSK1N IKZF3 ISOC1 GNAI1 MCF2L2 AKAP6
CHRND KNTC1 EIF1AX DMRT1 SRC ART3 TAX1BP1 POU1F1 TNFSF18 MYCNOS EED THPO GNGT1 LOC339290 RIPK1 ZNF343 CMKLR1 SGSH ZFP2 PHF3 NXF2 NOX3 LINC00588 KCNV2 LOC257152
RPS4X SUMO4 ITGB1 OR10H1 HOXA7 DNAH9 CBR1 ST8SIA3 TIAM1 GGA1 POU4F3 C2CD3 SULT1E1 SPATA1 PRKAG2 HNRNPA3P1 CFAP44 ETV1 ACOX3 OAZ1 VPS39 CUL4B SPRYD7 TBX6 PAPOLB
IL33R HYAL4 ATN1 ZFPL1 TCP11L1 TNFSF11 AHSA1 GIP TRIM23 GMFG DDR1-DT SPO11 DOK2 CAPN11 CYRIB NRIP2 PFDN4 GP5 KDM5A SPRY4 PCDH11X LILRB2 RPL7 KLHDC8A TRMT44
KNL1 MLNR DLST HRC OR3A1 CSRNP2 HUWE1 BTG4 PCLO SYCE1L H2BC21 KL DKFZP547G183 TRPC5 ATXN7L3B PYGL RBMY2FP VHL POLE2 IFNA16 GRM7 PDE12 DDX4 LMTK2 HCN4

Down-regulated or lower (300):
C13ORF41, SPHK2, HNF1B, LOC399904, POLDIP3, SRSF10, POMGNT1, LAD1, PCDHA2, ZBP1, FAM86C1P, DCTPP1, CDY1, MTHFR, ATG3, TTC21B, MOS, BACH2, PPM1B, TAFAZZIN, TMEM243, CPN1, CAMK2N1, NFKB2, BCKDHB,
SLC16A7, STAG2, URM1, USP19, GMEB1, KAT8, TTC31, GOLIM4, SSTR5, RASSF7, SLCO1B3, ZBTB40, CHST11, KCNE1, EGLN1, DHRS12, CLPTM1, ZZEF1, RCE1, OTUD7B, GPR32, SNAPC5, TNFRSF21, PAGR1, TPRA1,
CARD9, PER2, NDUFS7, H2BC15, PRKAB1, COX7B, RNF25, RNF40, SDF2L1, SLC1A1, UNC5C, MAP2K2, ERP44, GCFC2, VSTM4, RPS15, PIK3R4, RPS12, ETFB, POLR2D, XPOT, G6PC3, MCM3, BLTP1, H4C2,
TOR1A, IL1RN, SLC35D1, HTR6, GPR107, ADAMTS2, TYW1, PTPN9, BCL9, NOL4, CEACAM3, CRYAB, GPR143, RPSA, MBL2, EIF5A, MTMR4, LCAT, ARL4D, TBC1D17, ADRA1A, ADAMTS13, PPIL6, HOOK2, NOP56,
SOS2, CD28, CDC7, CRYGC, GRIP1, LDB1, PGM5, ZNF639, CCDC9, ZNF174, NDUFA9, RPS27, UBAC1, ABCD4, PPP1R11, CRTC1, NCAPH, H1-5, ASB1, SMYD5, ST20, SLC27A5, ZNF544, MINK1, GNAS,
TYMS, PFN1, PCNA, TEDAR, AARS1, RMDN3, TOLLIP, RAD51D, SLC9A5, DDX28, BRD7P3, RPL29, MAP1LC3C, SMAD6, INTS3, KIF18A, CCDC82, THAP11, PCDHB11, HS3ST3B1, KCNK10, AP2S1, KCNIP2, CLTB, PROS1,
CLN6, ZBTB7A, LAPTM4A, ARAF, EXOC6B, POLR1E, TACO1, RAG2, MT1X, S100A5, H2AZ1, CASP2, CERS2, POFUT2, PTPN3, GLG1, ABCA7, KCNAB2, HUNK, B4GALT3, ZNF609, NRXN2, DNAJA3, FASTKD3, BMP7,
LAIR2, DNM2, EDEM1, KIF1C, FOXB1, LRRC41, P2RY1, ICMT, COPS7B, NUP37, KLF17P1, IGH, ST7, RABIF, SYNGR3, TRIP10, COMMD4, BORCS6, TOP3A, GPN1, NAGLU, KRT18, LSM12, GFI1B, CCR6,
PEX26, CLN3, SZRD1, GPATCH4, ZNF473, EIF1B, PLEKHM2, IL17RC, JAK3, PLK4, PTPRS, TEX261, PIGQ, SLC6A13, DICER1, CDC14A, DCAF10, TRIM29, ENTREP3, PES1, SLC25A14, ZFY, MIR622, LIM2, SLC33A1,
TRBV10-2, SUCLG2, CLPP, CRYGB, DYRK2, PTPRR, LIME1, FAM120A, STOML1, STAT2, RPL13A, ELP3, CEP135, SBSPON, NECTIN1, CROCCP2, WNT8B, FPR1, VAX2, CCDC106, SLC38A12, ZC3H13, SEMA4D, ETV2, SLC38A2,
CDKN2A-AS1, TYW2, POU3F1, HSD17B11, ANKEF1, AP2M1, ALKBH1, FMO1, H4C1, RAB30, HAND2, UBXN1, SNTB2, OR1F2P, ADGRG3, ZSWIM8, KCNA5, POMT1, TGM4, RPL19, FGF16, GOLGA2P5, SMC5, AKAP7, SARDH,
STARD8, GPR137, NUDT13, KCNC2, RUSF1, RPLP0, BCL2L11, NAA80, DDX47, LGALS1, VWA7, PURG, TBXAS1, IKBKE, SIX3, CHIA, HDHD3, PSD4, SPAG7, BCAP29, PRDM16, LOC100505960, UNC13A, PRPF38B, H2BC13
